ERBB2 KO human GSE23988 sample 594
Homo sapiens, Enrichr library Gene Perturbations from GEO

Study: GSE23988
Set type: genes differentially expressed after knockdown, knockout, mutation or overexpression of the named gene
Resource: http://www.ncbi.nlm.nih.gov/geo/

Up-regulated or higher (242):
ABCG5, ACSL4, ACTR3B, ADAMTS1, ADGRL2, AMY2B, ANKRD13C-DT, ANKRD36B, ANKRD7, ANP32A-IT1, ANP32E, AQP9, ASPM, ATP11A, BBOX1, BCL11A, C17orf75, CA6, CA9, CALD1, CALML4, CBR1, CCL7, CCNE1, CD244,
CDC20, CDH19, CDH3, CDK5RAP2, CENPE, CEP152, CEP170, CFAP46, CFDP1, CHD7, CHI3L1, CHML, CHODL, COA7, CPS1-IT1, CRABP1, CRIPT, CSN3, CSRP2, CXADR, CXCL8, CYB5R2, CYP1B1, CYP39A1, DDIT4,
DENND5B, DHRS11, DNMT3A, DNMT3B, DSC2, DSG1, DSP, DSPP, DZIP1, EIF1AY, ELF5, ELN, EN1, ENTREP3, EPHB3, EPO, ERC2, EYA2, FABP5, FAF1, FAM171A1, FAT2, FERMT1, FHL5, FOLH1B,
FOXC1, FSCN1, FXYD6, FZD7, GABRE, GAS2, GBA1LP, GK, GNRH1, GPM6B, GPR161, GPRIN2, GRAMD1C, GRB14, GSTP1, GTF2A1L, GTPBP10, GYPE, H3C12, HEPH, HOMER3, HSD17B2, HTR2B, ICAM4, IFRD1,
IGF2BP2, INAVA, JRKL, KCNC4, KCNQ4, KHDRBS3, KIF20B, KPNA5, KRT16, L1CAM, LAD1, LAMC3, LAMP3, LBR, LDHB, LGALS7B, LINC02249, LOC100505960, LOC202181, LOC57399, LOC650293, LOC653513, LRFN3, LRP8, LY6D,
MACF1, MAGEA11, MAGED4B, MBTD1, MCF2L2, MICAL3, MOGAT2, MRAS, MRPL4, MSLN, MUC13, MYBL2, MYC, MYO10, NAG18, NCAPH, NDRG1, NES, NFIB, NFIX, NGB, NKX2-2, NLGN4X, NOL6, NOTCH1,
NOTCH2NLA, NUDT11, OBP2A, ODAM, OGFRL1, OLAH, OLFM4, ORC6, PAK1IP1, PALS2, PCDHB3, PCP4, PDK4, PERP, PHGDH, PHKA1, PKP1, PLAAT1, PLAGL1, PLP1, PLS3, PODXL2, POU5F1P4, PPARGC1A, PROM1,
PRSS53, PTBP2, PUM3, RAD21L1, RARRES1, RBP1, RERGL, RFPL1S, RFXAP, RGCC, RHBDF2, RNF144A, ROPN1B, ROR1, RPL23AP7, RRAGD, RRP1, RSU1, RUNDC3B, S100A3, SCD5, SDHAF3, SERPINB5, SGK1, SH3GL2,
SI, SIX3, SLC16A1, SLC6A15, SMO, SOAT1, SOX11, SOX14, SPAG16, SPINK1, SPP1, STON1, TBX19, TESC, TMEFF1, TMEM158, TMEM45A, TMSB15A, TMSB15B, TNFRSF11A, TRMT2A, TRPC5, TTLL4, UBE2E3, UCHL1,
UPP1, VASH2, VCY, VGLL1, VNN1, VTCN1, WWTR1, YBX1P2, YEATS2, ZDHHC11, ZIC1, ZNF165, ZNF426, ZNF492, ZNF532, ZNF667, ZNF750

Down-regulated or lower (358):
CYP2B7P, AKIP1, TM7SF2, ITGA3, SLC27A2, LTF, CA12, CYAT1, IK, PLA2G2A, KIAA0040, COX7A1, SCD, ABLIM3, MTUS1, RNF170, SYBU, PAFAH1B3, MLIP, PDZD8, TLE2, PCYOX1, SYT1, RTN1, BCAS4,
NME3, DNAJC12, METRN, CRIP2, HOXC6, SLC1A4, TFF3, ELAPOR1, IGKC, PCK1, CES1, VAV3, PEG10, IGHG3, TRIB3, TPSB2, EIF4EBP3, SELE, SLC7A8, BTF3P11, FAM174B, GUCY2D, FUT8, NGRN, SERPINA3,
DCN, APOD, ABAT, PLAT, FEM1C, SLC39A6, MLPH, MZB1, CHST15, TCIM, FRS2, FCGRT, AZGP1, PLS1, IGKV3-20, DIXDC1, CBX7, TOX3, CCDC69, RAI2, CHP1, SH3D19, DUSP5, GJA8, IGF2,
HDGFL3, APOLD1, ANXA9, CST2, APOBEC3F, BST2, CXCL14, SYNGR3, HLA-DQA1, TSPAN1, IGFBP2, XBP1, XYLT2, CLDN7, RAB4B, GPRC5A, CANT1, PGR, CRISP3, SLC16A6, STRN3, AHNAK, STC1, LUM, TJP3,
RGS13, THBS1, BDKRB2, IGFBP5, PGP, CPB1, DCPH1, IL6ST, GPER1, IGHV4-59, JMJD7, P2RY2, PRKAR2B, EFEMP1, INPP5J, TST, AFF3, TPSG1, CLGN, OR1D5, LOC100127886, TNNT1, TBC1D9, UGCG, MFAP5,
C3, SLC44A4, TPBG, BCAS1, SIAH2, DGAT1, SLC7A2, INPP4B, CFB, IGHG2, SERPINA6, CFD, IQCH, TFF1, ZFHX3, TRH, CXCL12, BIK, KCNK15, FGFR4, REPS2, MOCS2, SCUBE2, EEF1A2, RAMP1,
CLDN3, STN1, OSR2, BBS7, PTPRG, PDZK1, SCGB1D2, PRSS23, RHOB, ACOX2, PLEKHF2, BET1L, MREG, CCND1, ASCL1, SULF1, SERPINF1, MAGED2, NRIP1, SLC1A1, SIDT1, VCPIP1, ATP2A3, IGF1R, TRIM8,
CPE, ENO2, GASK1B, KRT19, RET, LIMS3, LASP1, GALNT10, DUSP4, GSTM3, RHOH, IGLV1-40, HSPB8, ATXN8OS, PMP22, MAP9, DRC8, EPYC, IGHV3-48, PLAAT4, CORO2A, BMPR1B, SCGB2A2, MUC1, KITLG,
PP14571, IGKV1OR2-108, PLIN1, STC2, ECE1, SERPINI1, PDLIM1, SCRN1, NHERF1, TBX3, IGKV4-1, ECI1, ABHD3, AREG, JCHAIN, FGFR3, ALDH3B2, MAOA, UCP2, NUDT18, COL3A1, MAPT, PCDH12, CLSTN2, GATA3,
TAC1, FOXA1, LRIG1, SCCPDH, GFRA1, NLGN3, NUP62CL, ANO1, RDH5, DNAJC1, EFHC1, TTC9, DNALI1, BMERB1, TMC5, MYL9, C3orf52, HACD3, CERS4, AFP, SPARC, CYB5A, DPT, HMGCS2, SERPINA5,
OCM2, WFDC2, PEX11A, GAMT, RETREG1, TANC2, PINLYP, CRIP1, GNA14, KCNE4, PPP1R3C, RNASE4, SLCO3A1, FBP1, GSTT1, GPD1L, H2AJ, TOM1L1, BLVRA, SLC46A3, COMMD10, CHAD, CST1, COMP, IL33,
CDC50B, COX6C, OLFM1, EAF2, SSBP2, INSM1, TFPI2, SLC19A2, CEACAM6, SLC2A10, CNTN5, NLRP2, SEZ6L2, IGLV2-23, ACADSB, MT1HL1, KLF4, GALNT7, TECR, DBNDD2, HSPB1, COL6A3, SEMA3C, HOXB2, EPB41L3,
SCGB2A1, EFHD1, BCAR3, ADIRF, ENPP1, MPDU1, CYP4B1, LOC100133862, HSPA2, CARTPT, NAT1, C4A, SNX24, GREB1, IGFBP6, MMP10, ZDHHC4, IGK, FXYD3, AGR2, ASPN, NPY1R, ADIPOQ, CST3, IGHG4,
AMIGO2, ELMO1, F3, PNPLA4, FLNB, GJA1, KRT18, MSMO1, GUSBP15, SMA4, IGFBP4, IRS1, IGLL3P, CYP20A1, MISP, IGHA2, SGK3, PDGFRB, ESR1, IGKV3D-15, LOC100510678, LOC100290036, IGLV1-44, GUCY2C, SPDEF,
PLK2, VIPR1, SLC38A1, PIP, EMC9, TSPAN13, P3H4, CAMK2N1
